Gene list: CRCGN010_HEPG2_24H:F04
Species: Homo sapiens
Database: Harmonizome dataset Carcinogenome Chemical Perturbation Carcinogenicity Signatures
Description: 1-nitrosoazocane 2.64 um perturbation at 24 h in HEPG2 (Carcinogenome)
Set type: small molecule perturbation
Association: gene-small molecule perturbation associations by differential expression of gene following small molecule perturbation
Measurement: gene expression by L1000 assay

Increased expression (29):
- CXCL2 (C-X-C motif chemokine ligand 2)
- NR1H2 (nuclear receptor subfamily 1 group H member 2)
- GSTZ1 (glutathione S-transferase zeta 1)
- LCN2 (lipocalin 2)
- PRR15L (proline rich 15 like)
- HERC6 (HECT and RLD domain containing E3 ubiquitin protein ligase family member 6)
- ATP11B (ATPase phospholipid transporting 11B (putative))
- CIAO3 (cytosolic iron-sulfur assembly component 3)
- CSK (C-terminal Src kinase)
- RPP38 (ribonuclease P/MRP subunit p38)
- CDC45 (cell division cycle 45)
- HLA-DMA (major histocompatibility complex, class II, DM alpha)
- NOTCH1 (notch receptor 1)
- E2F2 (E2F transcription factor 2)
- UBE2L6 (ubiquitin conjugating enzyme E2 L6)
- CHMP6 (charged multivesicular body protein 6)
- GPER1 (G protein-coupled estrogen receptor 1)
- LPAR2 (lysophosphatidic acid receptor 2)
- MAMLD1 (mastermind like domain containing 1)
- NR3C1 (nuclear receptor subfamily 3 group C member 1)
- SMARCD2 (SWI/SNF related BAF chromatin remodeling complex subunit D2)
- PEX11A (peroxisomal biogenesis factor 11 alpha)
- GATA2 (GATA binding protein 2)
- H2BC12 (H2B clustered histone 12)
- CEMIP2 (cell migration inducing hyaluronidase 2)
- CHN1 (chimerin 1)
- DDX10 (DEAD-box helicase 10)
- GPATCH8 (G-patch domain containing 8)
- CCNF (cyclin F)

Decreased expression (20):
- OXA1L (OXA1L mitochondrial inner membrane insertase)
- FGFR4 (fibroblast growth factor receptor 4)
- MAP4K4 (mitogen-activated protein kinase kinase kinase kinase 4)
- TLR4 (toll like receptor 4)
- PPP2R3C (protein phosphatase 2 regulatory subunit B''gamma)
- HAT1 (histone acetyltransferase 1)
- ZNF586 (zinc finger protein 586)
- HERPUD1 (homocysteine inducible ER protein with ubiquitin like domain 1)
- IARS2 (isoleucyl-tRNA synthetase 2, mitochondrial)
- FASTKD5 (FASTK mitochondrial RNA regulator 5)
- ZDHHC6 (zDHHC palmitoyltransferase 6)
- LDHD (lactate dehydrogenase D)
- CPSF4 (cleavage and polyadenylation specific factor 4)
- RAI14 (retinoic acid induced 14)
- MRPS2 (mitochondrial ribosomal protein S2)
- EIF5 (eukaryotic translation initiation factor 5)
- NGRN (neugrin, neurite outgrowth associated)
- PECR (peroxisomal trans-2-enoyl-CoA reductase)
- SLC7A5 (solute carrier family 7 member 5)
- FOS (Fos proto-oncogene, AP-1 transcription factor subunit)
